PNMA6F
Homo sapiens, CM4AI KOLF21J CRISPRi Gene Perturbation Atlas, Harmonizome

Up-regulated genes (228):
ACER1, ACKR2, AHNAK, AJM1, ALDH7A1, ALG9, ANKMY2, ANKRD65, AP1M1, ARHGAP11A, ARR3, ASAH2, ASCC1, AVL9, BIN2, BMP1, BMP3, BPIFA2, BPIFC, BTNL2, C18orf63, C1QL2, C2orf72, C3orf49, C6orf58,
C8orf48, CA9, CACNG1, CATSPER3, CCBE1, CCDC27, CCDC33, CCDC70, CCR6, CDX2, CEBPE, CEP295NL, CFB, CHRD, CHRM1, CHRNB2, CIMAP1D, CLDN34, CLEC4G, CLTC, COG7, CPNE1, CSPG4, CYP20A1, CYP2E1,
CYSRT1, DCAF4L1, DDC, DEFB134, DGCR6, DLG2, DSC1, DUSP14, EGR3, EMCN, EPOP, ERICH4, ERMN, ETAA1, EVI2A, FAAP24, FAM131C, FAM53C, FBXO40, FGF10, FGF8, FGF9, FMO1, FUT3, FXYD6,
FZD1, GALNT8, GARIN6, GCKR, GCOM1, GET3, GHDC, GMNC, GNAT3, GPBAR1, GRIN3A, GRM6, H1-6, HES3, HHEX, HNF1A, HTR6, ICAM2, IL11, IL1R1, IMPG2, IRF7, ISLR, ITK, IWS1,
KCNN4, KCTD16, KLF10, KLF3, KLHL1, KLHL34, KLLN, LAMP5, LCN12, LCN15, LHB, LIPH, LIPK, LOC124903233, LPA, LRRC55, LRTM3, LYG2, LYRM2, MAGED4B, MAPK3, MINAR2, MINDY4B, MOAP1, MPL,
MROH2B, MST1R, MUC17, MXRA5, MYBPC3, NAT9, NFATC1, NKAPL, NOVA1, NR5A1, NTRK1, NYX, OPTC, OR1C1, PAM16, PARVG, PEX10, PGLYRP2, PIP, PIP4P2, PLA2G4D, PLGLB2, PLIN4, PNMA5, PPP1R27,
PRAM1, PRDM16, PROX2, PRR4, PRSS21, PSMA8, PSTPIP1, PTGDR2, PTGS2, PTMS, RAB6B, RABGEF1, RAD54L2, RANBP3L, RASAL3, RFPL2, RGS8, RHOJ, RHOXF2B, ROPN1, RPA4, RPS19, S100Z, SCNN1G, SDR16C5,
SEMA4D, SERPINA12, SHC4, SHCBP1L, SIX2, SLC16A2, SLC22A24, SLC25A45, SLC27A3, SLC31A2, SLC36A2, SLC6A13, SLCO1B3, SLN, SLX1A, SMPX, SPATC1, SRSF12, SSPN, SSTR1, TAS2R5, TBC1D26, TEX19, TEX29, TMCO2,
TMEM18, TMPRSS7, TNFRSF14, TP73, TREH, TRIM29, TRPM5, TTC16, TTC29, TTC39B, TUBA3D, TUFT1, TXNDC8, UBE2U, UGT2B17, UNC13C, UPF1, UPK3B, VMO1, WDR31, WNT7A, ZC3HAV1L, ZDHHC11, ZFP82, ZIC4,
ZMAT4, ZMYND11, ZNF14
